Organism: Homo sapiens
Source: Enrichr library LINCS L1000 Chem Pert Consensus Sigs
Set type: genes differentially expressed after treatment with a drug or compound
Resource: https://maayanlab.cloud/sigcom-lincs/#/Download

Up-regulated or higher (244):
APOB, PLAAT4, SINHCAF, MCFD2, C1S, PRTN3, CXCL12, NID1, ALDH9A1, CLCA2, TMEM123, PHF3, MALL, ALDH1A1, SPINK5, YES1, ELP1, MSL2, TMEM135, MAGEA12, MFAP5, DNAJB9, EZR, CTSG, AKR1C1,
RAB38, MICB, ACAD8, CDC42BPB, CSTB, PCLAF, GTF2B, GATM, SUV39H1, LMNB1, CCL5, TSPAN4, RNF11, NMI, HOXC6, SAMSN1, RNASE2, TGFBR3, GLS, CCN1, CDKN2C, AEBP1, SEC63, GULP1, SLC43A3,
LAPTM4B, RRAS2, RRM2, CYTIP, PFDN4, DUSP5, MED28, BEX1, CPB1, CTSH, SAP30, CXCL11, GLRX, STX3, GCLM, CRIP2, ERLIN2, UBE2A, PPP6C, PGD, TUBB6, ESPL1, COPS4, VAT1, PLAC8,
ADM, SERPING1, FZD6, HMGN3, IMPA2, PTGER3, CES1, SERPINE2, POLR1D, DNAJA3, NHERF1, PLS3, GLDC, CD55, TRAF3IP2, S100A12, DSTN, S100A7, FXYD3, CHAC1, MTA1, CASP3, SP140L, MAD2L1, NPY1R,
CCNC, HHEX, GOLT1B, LSM1, COL6A3, TRIM22, S100A9, DKK1, CITED2, DAPK1, DHRS2, GNS, FLRT3, MGP, CHPT1, ELANE, HK2, PRAME, IGFBP5, GRK5, KRT19, RREB1, REV3L, ACADM, TIMP3,
RP2, GALC, TNFSF10, GCNT3, MAOA, PPP1R12A, ANPEP, MS4A3, PSMA2, SFRP1, SPTLC1, USP15, NDUFAB1, FAM3C, TMED5, PLIN2, DCPH1, PIR, IRF4, CSTA, ARL14, ZDHHC13, PRKAR2B, ISG20, NAV3,
SKP2, CYP26B1, SELENOT, AZU1, PKN2, SDHD, GSTA1, PDZK1IP1, SULT1A1, AKR1B10, FZD7, EXT1, SIAH2, S100P, PSMB3, LTF, MGAM, TMEM243, TAX1BP1, COL15A1, PDZK1, CA4, CFD, COG5, CAPZA2,
IARS2, STK26, MSRB1, ELF1, RTCA, MAGEA6, PLCXD1, DMXL2, AIM2, DYNLT1, POSTN, CA12, TNFRSF11B, METTL9, MAGEA3, MX2, PTGIS, SERPINB2, ASCL1, PRSS3, CCP110, HMGB3, CNN3, CDC20, CREBBP,
DMD, AKR1C3, TALDO1, HSPD1, IFI27, PSMA3, ZNF281, MELK, HDDC2, CASP10, CALR, POLR2I, LPAR6, HACD1, G6PD, CRIP1, SP3, TYMS, MYH10, NQO1, MYB, CPOX, TFPI, TKT, KPNA3,
UBE2I, RCOR1, CAV1, LRP8, SH3GLB1, THBS2, FADS1, PLSCR4, ACVR1B, MPO, LUM, KCNJ15, MTF2, ACKR4, DLD, CALCA, GPC3, PLSCR1, LSM5

Down-regulated or lower (246):
ABCA2, ABCC3, ABCG1, ABHD2, ACP6, ADGRE2, ADORA2B, ALCAM, ALDH5A1, AMACR, AP2M1, APOD, APPBP2, AQP3, AQP9, ARAP2, AREG, ARHGAP22, ATP5MC2, ATP8B1, ATP9A, BASP1, BBX, BCAM, BCAS1,
BCL3, BHLHE41, BIK, BIN1, BLNK, C1QTNF3, CAST, CDK5RAP3, CDR2L, CHCHD7, CHI3L1, CHST1, CLDN3, CLGN, CLIP2, COL7A1, COMP, COQ8A, CRK, CSRP1, CST1, CX3CR1, CXADR, CXCL3, CYFIP2,
CYTH4, DACH1, DEGS1, DNAJB1, DNAJB2, DNAJC12, DSP, EFNA1, EFNB2, ELF3, ENO3, ENPP4, EPHA3, EPHB2, EPHB3, ERMP1, EXPH5, FBXW12, FJX1, FKBP10, FOXG1, FPR1, FPR3, FXYD6, GDF15,
GFAP, GLS2, GNAI1, GNAS, GOLIM4, GPM6B, GPRC5B, GPX1, GPX2, GRB7, GRIA2, GSN, GTF2IRD1, GUCY1A1, GUCY1B1, HAMP, HEY1, HLA-DMB, HLA-DQA1, HMG20B, HMGCS2, HOXB13, HPCAL1, HSD11B1, ICA1,
IFRD2, IL1R1, IMPDH2, INHBB, INSM1, ITPKB, JUNB, KCNJ2, KCNN4, KCNS3, KCTD12, KLK11, KLK2, KLK6, KRT23, LAMC2, LGR5, LIMCH1, LIMK2, LYPD1, MAN1C1, MAP2K6, MAP3K5, MAP7, MBP,
ME3, MECOM, MEIS1, MIOS, MLF1, MMP10, MMP7, MPDU1, MRPS16, MTRR, MYCL, MYLIP, MYO1E, NDRG2, NDUFB7, NEBL, NFKBIB, NIPAL3, NKX3-1, NMU, NR1D2, NRCAM, NRIP1, NSUN6, NUP210,
NVL, OGDHL, P4HA1, PALLD, PARP8, PCCA, PCDH9, PCP4, PDE4DIP, PEA15, PER3, PEX10, PIN1, PJA2, PLA2G4C, PLAT, PLAU, PLEKHB1, PMEPA1, PPM1H, PPP1R2, PPP3CA, PRKCA, PRKCSH, PRSS21,
PSD3, PTN, PTPRD, PUF60, QDPR, R3HDM2, RAB15, RAB40B, RBM8A, REEP1, RIN2, RNASE1, RNF167, RNF43, RPA3, RUNX1, S100A2, SCG5, SCUBE2, SEC14L2, SEMA3A, SEMA3C, SERPINB6, SERPINI1, SFXN3,
SGPL1, SH3GLB2, SHB, SHTN1, SIRT2, SLC12A2, SLC16A6, SLC1A3, SLC25A14, SMC6, SOD2, SORBS1, SOX9, SPATA20, SPIN1, SPINK2, SPOCK1, SPOCK2, ST6GAL1, TAGLN2, TARBP1, TBC1D8, TFPI2, TGFBI, TLE1,
TMPRSS2, TMPRSS3, TMPRSS4, TNFRSF10B, TPD52, TRIM29, TSPAN15, TSPO, TTC3, TXLNA, UCHL3, UPK3B, USP6NL, WIPI1, XPNPEP1, ZBTB20, ZBTB38, ZC2HC1A, ZMAT3, ZNF12, ZNF586

Set: Isonicotinamide
